Organism: Homo sapiens
Source: BioGRID ORCS
Library: Brunello (human) (CRISPRn, knockout, Cas9)
Format: Pool, positive and negative selection
Genes scored: 18884
Analysis: MaGeCK
Hit criterion: Score.2 (FDR) < 0.05
Study: Manzano M (2018), PMID 30111820

Hits (1000):
HSPA5, PRMT1, PSMB4, FAU, CCND2, MTHFD1, RPL23A, DOHH, EIF6, RPS18, ALDOA, RPS4X, TAF1C, ATP6V0C, PHB1, RPL8, RPL31, CIAO1, RPL19, PSMG3, PGAM1, TKT, RPS3A, UQCRC1, RPS8,
HSPA9, NHP2, NSF, EIF1AX, ANAPC11, RPL6, DTYMK, TUT1, RPP21, RPLP0, HAUS4, RPL17, RPS16, PGK1, RPS11, PRIM1, PTPMT1, PRELID3B, ARMC7, GNL3L, NAA10, SNRNP25, ERCC2, LTO1, IMP4,
PFDN2, GTF2H1, MAT2A, BUB3, SF3B5, DKC1, EXOSC6, UBL5, LUC7L3, CDK1, RPL17-C18orf32, EEF1A1, PRMT5, PSMB5, NOL10, IMP3, MRPS18A, RANGAP1, RPS13, TOP3A, SNRPD2, SNRPF, CIAO3, LSM2, MRPS12,
RPF2, RPS10, HAUS5, SMC1A, EXOSC9, NPIPB3, MFN2, MARCHF5, POP1, POLR2L, IPO13, ATP5F1A, MCM7, RPUSD4, GINS2, TRMT112, RABGGTB, AK2, COASY, GOLGA6L1, CARS1, RFC2, TRAPPC11, CCT4, MCAT,
LSM12, ZPR1, PSMB1, EIF4E, INTS1, LYRM4, TRRAP, SRP54, RPS24, GNL3, DUT, PRELID1, DDX10, RPL35A, PES1, HUWE1, PGD, RFC3, YARS2, ALAS1, PELP1, INTS5, CENPM, TELO2, RPL7,
KIF11, RPS20, LARS2, DNM2, PPCS, ORC6, FBL, DPH3, MRPS21, GART, CAMLG, DIS3, SEPHS2, CENATAC, GPN1, VPS13D, NUP155, HSCB, SNRPD3, NEDD8, EIF2B5, GFM1, NDUFV1, NUDT21, POLR3K,
CLP1, CAPZB, PSMD12, DDX54, CCT7, ARPC4, EIF3B, PSMA5, TARS2, PSMA7, RPS19, TACC3, KARS1, RRP9, RPS6, BUB1B, IRF4, SBDS, TICRR, EIF4G1, IPPK, RACK1, EIF3I, DHX15, COPA,
BTF3, KPNB1, CTC1, CLTC, ECD, LUC7L2, LIPT1, EIF3CL, EIF3E, ATP6V1A, RPS27, RPL27, DHFR, DCTN5, POP7, XPO5, PSMA6, PAFAH1B1, CCT3, G6PD, RUVBL2, MECR, PRPF19, DAD1, PSMC6,
PPP4C, METTL3, TERF2, EIF2S3, GLRX5, RTCB, PSMD6, AARS1, NXF1, ABCF1, NOP16, DCAF1, TOMM40, BATF, NLE1, PGS1, TWNK, COPG1, MARS1, HAUS7, POLE2, LDLR, QRSL1, DHX33, WEE1,
VCP, SMC5, TAF7, RABGGTA, NDUFS1, MTG1, PMF1-BGLAP, RPA3, CDC45, GEMIN8, RRM1, RBX1, GTF2B, WASHC1, FAM50A, TEDC1, ETF1, LIPT2, RPS15A, PRPF8, RANBP1, RPL34, MRPS7, RPL5, NUP98,
UROD, EFTUD2, NOP58, SSU72, TOP2A, RPL4, ELP5, CDC73, ATP6V0B, EIF4A3, LONP1, RUVBL1, INTS15, EIF2B3, MBTPS1, CHTOP, BUD31, PCBP1, AFG2B, NDUFB7, DARS1, PSMG1, RPL11, GGPS1, ATP1A1,
TIMM10, FOXRED1, WDR18, AP2M1, MED12, LRR1, DR1, ITPK1, TPI1, ESS2, MRPS2, MTREX, MCL1, SNRNP40, MARS2, GFPT1, XRCC6, YJU2, ACTR2, NELFCD, SDAD1, UBAP2L, HEMK2, TBCD, AQR,
NOP14, MAK16, SS18L2, MVD, ISY1, HNRNPH1, DHX30, HMGCS1, LRRC37A, SPDYE2, PSMD14, TFIP11, RPL26, GTF3C4, PCYT2, GOLGA8K, COQ2, EXOC3, RPS12, TCP1, NIP7, MRPL41, SMU1, MRPS16, ELOB,
TOMM20, SCAP, RPL24, TTC1, EXOSC8, AP2S1, DTL, NDUFAF8, DNA2, MTG2, NDUFA1, EEF2, SUPV3L1, LAMTOR2, TRAPPC4, YRDC, RPL3, HARS1, RSL1D1, DHODH, THOC3, CRNKL1, RPS28, TUBA1B, NOC4L,
GARS1, RPA1, 729574, RPS23, VARS1, RAD9A, ALG1, ILF2, ECT2, SINHCAF, MTCH2, PSMD3, MFAP1, NSA2, RPL21, RPE, FNTB, CHMP6, DDX27, SF3B3, PWP2, SLC5A3, POLR3H, DHPS, PSMC2,
UBA3, SSB, HIRA, CTR9, EIF3C, MRPL4, SRSF1, CYCS, ATP6AP1, API5, HINFP, RPL13, CDCA8, SMN1, MCMBP, ATP5F1D, RBM17, PPP1R10, SUPT6H, IARS2, MIS18BP1, PSMC4, CCT5, SF3B2, RACGAP1,
SPDYE6, NAPA, POLR2K, SSRP1, CHMP4B, PRIM2, MAU2, MRPL12, COPB1, UBA2, ZNF407, EIF3A, ARL17A, THAP11, NAT10, REXO2, RFK, UXT, ADRM1, WDR55, YARS1, PPP1R8, DDX21, ZCRB1, NPIPA1,
MYBL2, ZRSR2, MRPL34, PPP6C, MDN1, RPL35, SAMM50, RARS1, NCBP1, NUBP1, SEC61A1, HSPE1, LRPPRC, ANKRD49, PPP2R1A, DDX1, MRPL17, CENPO, HSPD1, HDAC3, RNF113A, XPO1, SNRPD1, PTCD3, NDUFS5,
TUBG1, SNRPG, DDX20, RPP30, COX17, PDCD2, RNASEK, PLK4, MCM5, NMNAT1, MED4, SUPT16H, WDR74, RTEL1, NAA50, INTS14, HNRNPC, GFER, SUPT5H, TUBGCP5, UBA1, RPL15, PISD, NOP2, POLR2G,
SOD1, RPL27A, AURKA, NUP43, OXA1L, EIF4A1, METTL14, GPN2, SETD1A, RPS17, NEDD1, DUX4, SRSF7, WDHD1, IARS1, PSMB7, GOSR2, USPL1, PCNA, NDUFB4, TAF6, MRPS23, CRCP, NAE1, EARS2,
POLR2I, AGO2, NDUFA2, ENO1, MRPL44, BRF1, MEN1, MGAT1, SPDYE2B, GET3, EP300, XRCC5, EXOSC2, RNF20, CPSF2, RPP25L, GTF3C1, EIF2B4, RPS29, BARD1, UBE2Q1, BPTF, FNBP4, TUFM, MOCS3,
HK2, RAD1, NOP10, ARL2, RRN3, RPL18, WDR77, CNOT1, FLI1, PLK1, RPL9, IK, PSMA4, POLR1H, HMGCR, NDC1, PMPCA, RPL18A, CTNNBL1, PSMC5, SF1, CMTR1, PNPT1, GMPS, CFL1,
PPCDC, RPL37A, SMNDC1, DDX28, CHAF1B, NCAPD3, OGT, C1QBP, BRIX1, PRPF4, PIK3C3, DDX41, FDX2, STRAP, MRPL57, DOLK, EIF2B2, TTC27, SMC2, SMARCD1, OTUD5, DDX51, CDT1, COG8, PSMD7,
ZNF626, RNPC3, KANSL3, SETDB1, PPIL2, SAP18, THOC6, ACTR10, ARCN1, ATP6V0E1, TRUB2, CWC15, PRORP, TPX2, HSPA14, TINF2, SLC7A6OS, CENPA, MRPL10, MAPK3, ATP5F1B, CEP85, TXNRD1, PHF5A, NDUFS2,
RPS14, TRMT5, YME1L1, NMT1, CKAP5, COPS2, CHEK1, COA6, CCNH, LSM4, AURKB, TXN, MCM2, LARS1, RSL24D1, CFLAR, SRSF3, RPS9, RNF40, TMEM258, ERAL1, NDUFA8, SENP6, MCM3AP, AFG2A,
TUBB8, SUPT4H1, EXOSC4, PSMB8, ADAR, TUBGCP3, CDC5L, SKP1, PAK1IP1, SRP14, ADSL, COPS6, GTPBP4, LIN52, TIMELESS, RAD21, MICOS10, PPOX, RPL37, TPT1, COG4, NOB1, LSM5, WDR82, UTP15,
SLC35B1, MMS19, MRPS25, NOC2L, ATIC, RPSA, MED8, AASDHPPT, UBA52, RAD51, TARDBP, ELL, TSR2, SMG5, NCAPD2, MYBBP1A, ISG20L2, SOD2, UBE2G2, SRP9, DDX47, BANF1, COX11, POLR2C, ELAVL1,
FCF1, MRPL15, TSR3, AHCY, CFAP20, FASTKD5, CDK12, ZFP36L2, RPAIN, EXOSC5, GMNN, RPRD1B, ACIN1, USP39, ALG2, ATP5PD, GAPDH, RPS21, WDR24, PUF60, ISCA2, SON, URI1, RPS27A, GPKOW,
GDI2, TSFM, SDHA, RAB6A, TIMM9, COPE, ERCC3, STX18, POLR3A, CEBPZ, POLR2F, CHERP, GOLGA8O, ASH2L, GTF2H3, UQCRQ, EIF2S1, CCT6A, PRKAR1A, METTL17, PET117, ATXN2L, PPIL4, SEM1, IMPDH2,
NOL12, RBFA, SMC4, CHURC1-FNTB, SACM1L, GTF2A2, MRPS17, LSM8, ZC3H8, SRRT, ZNF207, PCID2, INTS10, PSMD2, ACLY, BCS1L, CTU1, COX15, SEC61B, MRPS34, RMP64, RBBP4, DCTN4, ALG13, H2BC6,
ELAC2, TRAIP, CINP, LSG1, RFT1, COPS4, SLC2A1, TBCE, ATP6V1D, NOP56, INPP5K, DNLZ, MYB, RBM39, TAF4, UTP20, CENPN, HSPA8, HAUS8, WDR75, HSD17B10, PPAN, CUL3, KPNA2, RPL12,
RPL7A, ELP2, POLR1B, ATP6V1H, WDR7, CENPW, ANAPC1, SEC23B, RIOK1, EXOSC10, PREB, PYROXD1, MRPS30, MRPS18B, KDM8, PSMB2, NDC80, ESF1, MRPL53, NDUFA9, POLR2M, LIN9, TSLIG1, DDOST, COMMD3,
GEMIN7, MPV17L2, RCC1, DNAJC17, DGCR8, NCAPG, ORC1, DNMT1, ZC3H18, UQCR10, GMPPB, H2BC13, POLR1C, EXOSC7, CHD4, ZNF217, VPS25, NCLN, ATP1B3, POLD2, NAA25, DDX59, DHX36, VPS52, WDR43,
ILF3, PMVK, CFAP298, EMC6, GINS3, DDX46, GTF3C3, VPS72, CTDP1, MED10, ABHD17A, ANKRD20A3P, FARS2, PAICS, TMX2, DPAGT1, DDX23, UTP4, TRAPPC5, MRPL43, PI4KB, NOL9, ATP6AP2, MIS18A, POLR1G,
POLR2A, EEF1G, EMG1, MCM6, MED6, CLASRP, DONSON, SYS1, CCNA2, HEATR1, ATP6V1B2, CCT8, TP53RK, SNRPC, TAF6L, FDXR, INTS11, HYPK, NUP58, CPSF3, DNAJC24, IKZF1, POM121C, SMARCA5, NPIPB6,
CDC37, VPS35L, TANGO6, DDI2, TPR, DNTTIP1, DNAJC8, CEP192, PSMC1, SFSWAP, METTL16, MRPS27, SEH1L, UBE2M, THG1L, DNAJC13, HEXIM1, U2AF1, SEC13, ABCE1, DCTN6, SRBD1, PRPF38A, SNRNP35, FSAF1,
PPAT, RPS3, SPDYE1, ISCA1, RPL13A, MRPS22, MED23, IDH3A, POLR2J3, PIM2, NDUFS8, PHB2, SRSF10, LSM6, PPIE, RPS5, CDK6, RAN, AP3B1, PPA1, GBF1, AIRIM, WDR36, GTF2E2, PSMA2,
NUS1, NELFB, PHAX, TUBB, TRIAP1, CHORDC1, PFAS, FTSJ3, DNAJC11, H3C1, DDX6, SHQ1, KIF23, RPS15, AMY1B, MRPL14, PKMYT1, SARS2, GJB3, COX10, MED19, DIMT1, AFG3L2, NUTF2, BAP1,
AGAP4, CCT2, CCDC28A-AS1, ZFC3H1, ATP6V1C1, PFDN5, NOL8, TYRO3, PRC1, MYC, CLNS1A, HNRNPK, CENPK, AK6, NOM1, ORC3, RARS2, NFS1, MED15, ATP6V0D1, RPP38, KTI12, DDX5, PTDSS1, UHRF1,
RRP12, NUP205, NUCLEOLIN, FARSA, RBM22, COG3, PPA2, NSL1, ATP5F1E, CSTF3, BSG, HMBS, MBNL1, NSMCE3, H2AC15, PRPF38B, OSER1, ZNF830, PRKDC, FIP1L1, SLC25A22, TAMM41, DNTTIP2, DDX39A, H3-3B

Screen: Cell-essential and growth restrictive genes in JSC-1
Genes with a significant Mageck neg score are cell essential in the Epstein-Barr virus (EBV) positive cell line JSC-1|Genes with a significant Mageck pos score are growth restrictive in the Epstein-Barr virus (EBV) positive cell line JSC-1
Cells: JSC-1 (Primary Effusion Lymphoma Cell Line)
Setup: Timecourse, 16 Days
Phenotype: cell proliferation
